Organism: Homo sapiens
Source: Harmonizome dataset LINCS L1000 CMAP Chemical Perturbation Consensus Signatures
Set type: small molecule perturbation
Association: gene-small molecule associations by differential expression of gene following small molecule perturbation
Measurement: gene expression by L1000 assay

Increased expression (67):
PFKL, EXOC6B, ATP2C2, GATD3, UBFD1, UBA2, CD40LG, SINHCAF, GUCA1A, KNL1, CDH1, PLPPR4, BTBD3, PSKH1, FOXJ1, SPINT2, RPS6KA1, ELAVL3, RGS7, FOXA2, TOPBP1, LAMP3, AUTS2, POLG, THAP11,
PSMD7, HIVEP2, CELF3, GSPT2, GAN, MAT2A, ACTR1B, SCGB1A1, CXADR, UXS1, ST8SIA1, PREX2, SLC19A4P, LSM14B, CYLD, PPP1R9A, SLC7A6, TSPYL5, BCL7A, COQ8A, TBX4, ZNF646, CYTH3, ADCY10, IL10,
FBXO11, MSL3, GPR85, TRAPPC10, RAVER2, MROH9, DMP1, NUDT11, IARS2, TP53I11, GALNT12, RASSF9, ARHGEF1, GRK3, NFATC3, LMO7, AEN

Decreased expression (59):
PCCB MAP4K4 TRPV1 COG2 RPS5 ZCCHC24 TTC23 MICU1 GDF9 MAMLD1 FUT8 ABLIM3 SGK1 IL17B RMDN3 OSR2 ARNT RPL18 HTRA2 DARS2 CDH16 PIP4K2A SERPINB4 CUEDC2 INTS12
RPL28 TNFSF9 BCKDHB ZEB1 VSTM4 JPT1 RPL22 CDKN2C QRICH1 VPS28 CALHM2 PPIA ADAMTS5 C1orf105 CHRND FMO4 CXCL12 MYL4 PTGDR2 PLCL1 GBA3 UROD RPL12 CCDC86 PLCB3
CYP2C9 RPL24 WDR70 RPL13A RALB AGRP UGT2B28 GATAD2A EEF1A1

Gene set: BRD-K90819764
